Organism: Homo sapiens
Source: Enrichr library LINCS L1000 Chem Pert
Set type: genes differentially expressed after treatment with a drug or compound
Resource: https://clue.io/

Up-regulated or higher (41):
- NR4A2 (nuclear receptor subfamily 4 group A member 2)
- FDFT1 (farnesyl-diphosphate farnesyltransferase 1)
- MYO6 (myosin VI)
- VDAC1 (voltage dependent anion channel 1)
- NEAT1 (nuclear paraspeckle assembly transcript 1)
- FHL1 (four and a half LIM domains 1)
- SLC75A1 (solute carrier family 75 member 1)
- PLAGL1 (PLAG1 like zinc finger 1)
- SRGN (serglycin)
- SQSTM1 (sequestosome 1)
- TUSC3 (tumor suppressor candidate 3)
- KIF2C (kinesin family member 2C)
- BNIP3L (BCL2 interacting protein 3 like)
- GAS1 (growth arrest specific 1)
- MAFF (MAF bZIP transcription factor F)
- ENPP4 (ectonucleotide pyrophosphatase/phosphodiesterase 4)
- ODC1 (ornithine decarboxylase 1)
- ATF3 (activating transcription factor 3)
- EGR1 (early growth response 1)
- FABP4 (fatty acid binding protein 4)
- GPM6B (glycoprotein M6B)
- AKR1B1 (aldo-keto reductase family 1 member B)
- CHIC2 (cysteine rich hydrophobic domain 2)
- TOMM34 (translocase of outer mitochondrial membrane 34)
- TUBA1A (tubulin alpha 1a)
- PTGDS (prostaglandin D2 synthase)
- RHOF (ras homolog family member F, filopodia associated)
- WDR1 (WD repeat domain 1)
- ICAM1 (intercellular adhesion molecule 1)
- CHN1 (chimerin 1)
- ADD3 (adducin 3)
- TJP2 (tight junction protein 2)
- CBR1 (carbonyl reductase 1)
- ABCA8 (ATP binding cassette subfamily A member 8)
- TSPAN3 (tetraspanin 3)
- DUSP6 (dual specificity phosphatase 6)
- AKR1B10 (aldo-keto reductase family 1 member B10)
- CCDC92 (coiled-coil domain containing 92)
- ARHGAP29 (Rho GTPase activating protein 29)
- TFPI (tissue factor pathway inhibitor)
- FOXC1 (forkhead box C1)

Down-regulated or lower (83):
- ABAT (4-aminobutyrate aminotransferase)
- ACOX2 (acyl-CoA oxidase 2)
- AEBP1 (AE binding protein 1)
- APOL3 (apolipoprotein L3)
- ASGR2 (asialoglycoprotein receptor 2)
- ASPN (asporin)
- AZGP1 (alpha-2-glycoprotein 1, zinc-binding)
- BDH1 (3-hydroxybutyrate dehydrogenase 1)
- BZW2 (basic leucine zipper and W2 domains 2)
- C1R (complement C1r)
- CA12 (carbonic anhydrase 12)
- CADM1 (cell adhesion molecule 1)
- CALB1 (calbindin 1)
- CALR (calreticulin)
- CAMK2N1 (calcium/calmodulin dependent protein kinase II inhibitor 1)
- CCR2 (C-C motif chemokine receptor 2)
- CD2 (CD2 molecule)
- CD200 (CD200 molecule)
- CD24 (CD24 molecule)
- CD27 (CD27 molecule)
- CEMIP (cell migration inducing hyaluronidase 1)
- CFB (complement factor B)
- CHST2 (carbohydrate sulfotransferase 2)
- COL15A1 (collagen type XV alpha 1 chain)
- CPA3 (carboxypeptidase A3)
- CTSE (cathepsin E)
- CTSH (cathepsin H)
- CXCL9 (C-X-C motif chemokine ligand 9)
- CYP1B1 (cytochrome P450 family 1 subfamily B member 1)
- DHRS3 (dehydrogenase/reductase 3)
- DPYSL3 (dihydropyrimidinase like 3)
- F5 (coagulation factor V)
- FABP5 (fatty acid binding protein 5)
- FASTKD3 (FASTK mitochondrial RNA regulator 3)
- FCER1A (Fc epsilon receptor Ia)
- FGFBP1 (fibroblast growth factor binding protein 1)
- FKBP11 (FKBP prolyl isomerase 11)
- GBP1 (guanylate binding protein 1)
- GBP2 (guanylate binding protein 2)
- GLUL (glutamate-ammonia ligase)
- HLA-DOB (major histocompatibility complex, class II, DO beta)
- HPN (hepsin)
- HSD17B6 (hydroxysteroid 17-beta dehydrogenase 6)
- ICAM3 (intercellular adhesion molecule 3)
- IFRD2 (interferon related developmental regulator 2)
- IGF1 (insulin like growth factor 1)
- IGFBP2 (insulin like growth factor binding protein 2)
- IGFBP5 (insulin like growth factor binding protein 5)
- IGHM (immunoglobulin heavy constant mu)
- IL17RB (interleukin 17 receptor B)
- IL32 (interleukin 32)
- IPO13 (importin 13)
- ITM2A (integral membrane protein 2A)
- KCTD12 (potassium channel tetramerization domain containing 12)
- LPAR6 (lysophosphatidic acid receptor 6)
- MAOA (monoamine oxidase A)
- MGP (matrix Gla protein)
- MSLN (mesothelin)
- MTA1 (metastasis associated 1)
- MXRA5 (matrix remodeling associated 5)
- NREP (neuronal regeneration related protein)
- PLVAP (plasmalemma vesicle associated protein)
- PRELP (proline and arginine rich end leucine rich repeat protein)
- PSMB8 (proteasome 20S subunit beta 8)
- RGS5 (regulator of G protein signaling 5)
- RNF128 (ring finger protein 128)
- RXRA (retinoid X receptor alpha)
- S100A8 (S100 calcium binding protein A8)
- SERPINA1 (serpin family A member 1)
- SERPINF1 (serpin family F member 1)
- SORBS3 (sorbin and SH3 domain containing 3)
- SPP1 (secreted phosphoprotein 1)
- ST6GAL1 (ST6 beta-galactoside alpha-2,6-sialyltransferase 1)
- SULF1 (sulfatase 1)
- TCTN1 (tectonic family member 1)
- THBS2 (thrombospondin 2)
- TPSAB1 (tryptase alpha/beta 1)
- TPSB2 (tryptase beta 2)
- TRBC1 (T cell receptor beta constant 1)
- TRD (T cell receptor delta locus)
- TRDV3 (T cell receptor delta variable 3)
- VCAN (versican)
- ZMYM2 (zinc finger MYM-type containing 2)

Gene set: LJP008 HEPG2 24H-I-BET151-0.37
